Set: GSE218580 1 V 5 FENTANYL MOUSE
Species: Mus musculus
Database: Enrichr library RummaGEO DrugPerturbations 2025
Study: GSE218580
Set type: genes differentially expressed after treatment with a drug or compound
Resource: https://rummageo.com/

Up-regulated or higher (1439):
Dnaaf8, Dym, Timm17a, Praf2, Klhl9, Dctn1, Cdh9, Pde1c, Pogz, Bbs2, Angptl6, Spred2, Rnf44, Anks1b, Hsp90ab1, Ppp1r1a, Ccdc71, Timm8b, Lingo2, Efna5, Fbxl17, Cep126, Grem2, Necab2, Rnf32,
Fgf14, Fam168b, Pabpn1, Map6, Bcl11a, Izumo4, Gap43, Rrp1, Vstm2b, Dzip3, Etv1, Dmtn, Psmd5, Gprasp1, Pqbp1, Prkg1, Bex4, Mdh1, Csrnp3, Fubp1, Frmpd4, Gpr27, Pin1, Gnaz, St8sia4,
Ankrd13b, Slc4a1ap, Prkar1a, Ptms, Neurl1a, Ing5, Zfhx3, Rasgrf1, Rprd1a, Dipk1a, Rbm24, Slitrk4, Grik5, Calb1, Grm5, Nbea, Pbx2, Mtrf1l, Stk25, Dld, B4galnt4, Herpud1, Ap1s1, Armcx3, Grk6,
Trak2, Prss56, Rmnd1, Trpc6, Cul2, Zmat1, Arpc2, Zfpl1, Mrpl57, Stim1, Mettl4, Eif4e, Lrrtm3, Tmem130, Wipf2, Unc80, Pianp, Dlat, Ttc7b, Arfgef3, Neto1, Gabra4, Dut, Cntn3, Asb11,
Noa1, Cnih3, Ehmt2, Slc22a17, Gdi1, Calm3, Stub1, Aldoa, Pacs1, Mpped2, Pik3c3, Tceal3, Sfxn3, Calcr, Eno2, Slitrk5, Cmip, Tbc1d8, Slc32a1, Atp8b2, Prkcsh, Lin7a, Pbx3, Prkacb, Crcp,
Rtl1, Arfgap1, Doc2b, Kbtbd7, Brk1, Fbxo34, Fxr2, Fbll1, Ube2g2, Atp6v1g2, Zfp318, Dok4, Kctd13, Zc3h6, Cacna1b, Cacna2d3, Panx1, Zc3hc1, Cfap20, Bmp2, Rabl6, C1qtnf4, Dnah1, Glce, B4galt2,
Dtwd1, Dmwd, Dctn6, Mycbp2, Rab3gap1, Upf3b, Gpr6, Smarca2, Taf11, Cnot7, Tspyl2, Lamtor2, Inpp4a, Adss2, Msl1, Grhl3, Exosc7, Tomm40l, Rap1gap, Celsr2, Wdr54, Akap5, Eif4a3, Ptrh2, Ccar2,
Slc35d3, Rab3c, Ap2a1, Grid2, Fbxo11, Aarsd1, Bptf, Pnma8c, Anp32a, Ak6, Mpp2, Fam8a1, Fam120b, Ccdc28a, Scn3a, Rrp7a, Nell2, Gskip, Cartpt, Zfp653, Ica1l, Igsf8, Npepps, Ubqln4, Mboat7,
Icam5, Celf4, Serpina9, Ipp, Clptm1l, Hnrnph3, Eif4b, Sugt1, Sh2b1, Lypd1, Kptn, Tsc22d1, Synpr, Papss2, Dtnbp1, Dnttip2, Lancl1, Tenm3, Lmo3, Plekhg5, Mok, Snrpa, Dynll2, Camkv, Foxk2,
Pitpnm3, Immt, Nsfl1c, Kidins220, Tamalin, Tmem271rt, Gpatch11, Svop, Pkig, Tspyl5, Cbln4, Isca1, Rapgef6, Rapgef2, Inha, Gaa, Slc25a29, Atp9b, Ppp2r2a, Alg1, Cul7, Matr3, Gpr52, Vopp1, Bcl11b,
Grik2, Ip6k2, Cdc123, Morn4, Tmem87b, Fbxo45, Pdzd4, Nup85, Gcnt2, Gabra5, Gbf1, Babam1, Acvr2a, Bbs7, Clip2, Ctxn2, Slc35f4, Ldb2, Zdbf2, Pdyn, Adck1, Kif21a, Ncdn, Tmtc4, Cisd1,
Plpp5, Ttc39c, Grwd1, Gpr85, Pde1a, Rab6b, N4bp2l1, Snrpn, Aldh1b1, Smarca1, Pbrm1, Meis1, Pcdh19, Arl3, Atl1, Pcp4, Npy, Zfp771, Lamp5, Cadm3, Gda, Diras2, Myt1l, Nrsn2, Pdxk,
Snx25, Tmx4, Itpa, Kcna4, Dynll1, Unc13c, Clasp2, Pou6f1, Ca11, Nprl2, Mal2, Tbcc, Magohb, Lrrc4, Nol6, Celf6, Acvr1b, Far2, Spire2, Arl15, Kif26b, Mphosph8, Mterf2, Ccl27a, Vti1b,
Erich3, Ogt, Pfkl, Dnah6, Epha6, Klhl13, Ttc9, Ddn, Lmtk2, Sipa1l3, Ap1s2, Tro, Cinp, Ppp1r37, Alcam, Tceal5, Pcsk1n, Lsm14b, Rraga, Tmem121b, Tpd52l1, Arf3, Lmtk3, Cstf3, Nyap2,
Sdr39u1, Zmynd19, Ddx47, Ndufb10, Ubxn6, Nop58, Septin5, Slc6a4, Samm50, Nap1l2, Oaz2, Cbarp, Tle5, Slc25a31, Chchd6, Reep2, Cep19, Ncbp2, Drg1, Trh, Ephb6, Gnl3l, Cep135, Scn8a, Psip1,
Rgs7, Cfap144, B4gat1, Dph7, Armc8, Enpp5, Trim32, Wasf1, Mrps34, Dcaf6, Bbs5, Opa1, Timcc, Fnbp1l, Sema6b, Kifap3, B3gat1, Tesc, Klhdc3, Gemin2, Prkcg, Bscl2, Gabrb3, Cryzl1, Nhsl2,
Tcf20, Cog1, Btbd2, Rwdd2a, Sorcs3, Fst, Ube3a, Dmtf1, Dsel, Iqgap2, Ak5, Lamtor5, Trmt1l, Atp2a2, Arpp21, Cct7, Abhd8, Cyp46a1, Phyhip, Arl4a, Lsamp, Cdh7, Myo5a, Mat2b, Cit,
Sgsm1, Celf5, Prdm16, Togaram1, Nexmif, Pten, Tanc2, Ttll7, Kcnj12, Rbm10, Slmap, Copg1, Ambra1, Cdh13, Nsun5, Rtl5, Gnb5, Nexn, Kif3a, Thap4, Nrep, Magee1, Bag4, Btrc, Brs3,
Elp3, Pithd1, Htr1b, Gnai1, Tacr1, Hectd4, Slc25a25, Tmem91, Bmerb1, Rusc2, Stx16, Reps2, Gabbr1, Pnma8a, Dpf1, Nalcn, Ids, Lzts3, Rps27a, Usp45, Chd3, Gnb2, Nckipsd, St8sia3, Trpc7,
Thnsl1, Ramac, Prr12, Hpcal4, Atp6v1h, Kcnk2, Spock2, Narf, Tmem263, Crabp1, Hnrnph1, Dtx1, Hrh3, Dnaaf11, Syngap1, Ppp2r2b, Phf24, Bap1, Fbxo25, Brwd1, Rxrg, Spats2l, Syt5, Apbb3, Shf,
Kcnj9, Hyou1, Nhp2, Inafm1, Khdrbs2, Vstm2l, Fahd1, Arhgap32, Mapre2, Slc18a3, Wrnip1, Large1, Cct8, Crmp1, Ipo4, Slc7a4, Th, Evl, Casd1, Cdkl4, Btbd8, Ubl4a, Nucb2, Slc25a3, B4galt3,
Cops3, Hsph1, Atp6ap2, Zc3h13, Actl6b, Noc2l, Slc2a13, Mtrex, Mapre3, Ywhab, Sfxn4, Rab11b, Mmd, Tubb4a, Sema4f, Asic1, Pdxp, Rnf103, Nrgn, Preb, Sh3bgrl3, Mterf4, Camsap1, Pak3, Gga3,
Gfra4, Trpc3, Pkm, Sf3b5, Nsg1, Ywhah, Snai3, Fam131a, Mtif2, Fbxo16, Trappc14, Rbm28, Pcyt2, Camsap3, Ahi1, Hspa4l, Madd, Pnma1, Prelid1, Nrsn1, Tram1l1, Phaf1, Yrdc, Armc9, Macrod2,
Elovl4, Dzank1, Atg9a, Ap3m2, Map3k12, Cnnm4, Emc10, Srm, Rab2a, Ppfia3, Dtd1, Lrpprc, Uchl1, Senp7, Cyfip2, Srrm1, Arpc1a, Ripor2, Lrrc24, Cacng8, Mllt11, Adamts5, Glra2, Kirrel3, Pgrmc1,
Atp5f1a, Hs3st5, Matk, Ypel3, Rgs2, Rpusd1, Dkc1, Rhbdd2, Psmd12, Dnlz, C2cd5, Sae1, Mark2, Drc4, Dctn5, Sncaip, Atp6v1d, Dock4, Traip, Rangap1, Bud23, Kcnj2, Cbr1, Tufm, Nhlrc1,
Zer1, Robo2, Pja2, Elfn2, Eef1a2, Fgf3, Tcaf1, Hrk, Rgs14, Entpd6, Slc8a2, Plpp6, Necap1, Bola1, Fbxl2, Rfx1, Serp2, Il34, Ube2k, Rsph9, Ankrd13d, Cfap36, Megf8, Hprt1, Nnat,
Trim23, Syt16, Nop16, Hs6st2, Plekha5, Spryd3, Lztr1, Rtn1, Moxd1, Ecsit, Arhgap33, Nicn1, Slc2a3, Pomgnt2, Ctxn1, Tmtc1, Epyc, Rps6ka6, Parp6, Mef2a, Cdh6, Dapk1, Vps45, Tmem240, Slc25a42,
Ddhd2, Acy1, Rab24, Ensa, Dpm3, Rps6kc1, Cox4i1, Shisa9, Cops7b, Rit2, Dok6, Chst1, Pdhx, Mfn2, Sptbn4, Bag5, Spock3, Six3, Pds5b, Dipk1b, Shb, Ldha, Lgals12, Rab27b, Arpp19,
Dmac2, Iqcb1, Ebf1, Zfp280c, Nedd4l, Gpr176, Tmem158, Rbfox3, Hs3st2, Mapk8ip2, Prmt8, Prkce, Tpi1, Lpl, Haghl, Hirip3, Ssbp2, Nanos1, B3galt1, Abtb1, C1d, Adissp, Dennd6b, Hcfc1, Gripap1,
H2az1, Klhl2, Ylpm1, Pex26, Pde1b, Gad2, Cdk5r1, Penk, Endog, Thsd7a, Akap1, Bbs9, Cacna1e, Lrrtm4, Nova2, Usp33, Arhgap6, Frat1, Fam234b, Psmd14, Adck2, Appl1, Hnrnpl, Syvn1, Zcchc12,
Gpr101, Tmem132a, Sh2d5, Scn2b, Crh, Dhodh, Plk2, Magee2, Inpp5j, Wdr12, Mchr1, Fam78a, Marf1, Mageh1, Psd, Nek10, Grin1, Cbx6, Glrx2, Gal3st3, Oscp1, Rab3a, Fkbp8, Gabra2, Klf16,
St8sia2, Ydjc, Elmod1, Morf4l2, Rims4, Caln1, Syn2, Bbs1, Ark2c, Tasp1, Igfbp4, Msantd1, Rmnd5b, Ndufab1, Esd, Prmt7, Kcnj5, Clvs1, Thra, Ahdc1, Bex2, Cd4, Snrpf, Vps51, Gars1,
Trank1, Lmo7, Rexo4, Actr1b, Nkain2, Gphn, Wdr7, Trappc5, Tspan7, Ubtd2, Kcnmb4, Rin1, Ctnna2, Gria3, Ywhaz, Hdac11, Ppfia2, Dap3, Gba2, Mast3, Maged1, Rtn4, Ptprn, P2ry1, Uba2,
Tsr2, Lrrc4c, Cbx4, Dhx30, Cstpp1, Csnk2a2, Arhgef9, Mgat4c, Hdac2, Rnf187, Mypop, Ywhag, Kcnq5, Zmynd10, Gdap1, Rab40b, Syt4, Emsy, Ttc19, Slc30a10, Usp15, Basp1, Atp6v1c1, LOC728392, Runx1t1,
Fus, Usp14, Erc2, Abcf3, Tle4, Nhs, Srsf4, Rprd2, Pclo, Cyb561, Atrx, G3bp2, Frrs1l, Eid1, Map9, Crtc1, Klhl22, Prdm10, Gmppa, Ndrg4, Aars2, Tmem59l, Sema3e, Ano2, Kctd8,
Pkia, Gria1, Atp6v0a1, Cntnap2, Agap3, Lamb1, Got2, Btbd17, Vma12, Rgs10, Mcts2, Cnst, Rps6kl1, Ppp2r5b, Scn2a, Pcmt1, Coro1a, Glrb, Lrrc40, Acta1, Macc1, Hal, Prrt1, Sub1, Cpne6,
Cobl, Ruvbl1, Nkiras1, Med12l, Erlin1, Rbms3, Kcnip2, Gsk3a, Oprk1, Samd12, Prkar1b, Cmas, Fam217b, Nos1ap, Dnm1l, Creld1, Dtx3, Uchl3, Carmil2, Ppp3cb, Myh10, Cdadc1, Ociad2, Gps1, Ift20,
Ndufaf3, Gnb4, Tbc1d4, Mib2, Aurkaip1, Tomm40, fh, Tmem164, Ube2b, Adam23, Otub1, Spns1, Atp6v1f, Ankmy2, Dock10, Hnmt, Prkaca, Prkab2, Nsg2, Wdr13, Dlx6, Ccdc92, Cacng2, Trappc6b, Akap6,
Rgs8, Unc13a, H2ax, Dctn3, Meis2, Hnrnpul2, Nts, Ldb1, Med6, Actn1, Nkx2-1, Slc27a2, Syngr3, Prkch, Bex3, Zfhx2, Hras, Hace1, Mtch1, Mmab, Zscan18, Tdrp, Ndufa10, Peg10, Hs3st4,
Sumo3, Tecr, Pigk, Rbfox2, Pspc1, Tpbg, Ube2o, Usp27x, Snd1, Tmem191, Ip6k1, Ap2b1, Fry, Cpsf3, Fdps, Mrpl37, Mfge8, Rbp4, Dbn1, St3gal5, H2ac25, Zdhhc14, Mzt1, Lrrn3, Wtap,
Ube2m, Clcn6, Fgf13, Pou3f4, Impdh1, Sms, Ddx42, Fmnl1, Wdr31, Baiap3, Gclc, Pelp1, Itfg1, Camkk1, Arhgdig, Phactr1, Ranbp6, Dach1, Cnnm1, Mrps14, Usp37, Ndufa8, Slc4a10, Vat1l, Pnck,
Pld3, Ptpa, Mlh3, Pcgf2, Slc35f3, Cap1, Eef1e1, Chodl, Tiam2, Ccdc181, Gabrq, Stxbp5, Gpr139, Pwwp3a, Senp2, Smap2, Hpca, Mef2d, Rusc1, Pnma2, Fbxo31, Shc2, Efna3, Rbm6, Dync2h1,
Kdm4b, Galnt14, Pdhb, Cdipt, Bacc1, Plppr4, Arhgef15, Sema3f, Negr1, Klf5, Tusc3, Bckdhb, Nfx1, Dync1li1, Sh3glb2, Smim18, Zswim5, Mei4, Pwwp2b, Dusp26, Tmem179, Gabrb1, Scn3b, Caly, Lin7b,
Hnrnpr, Sanbr, Prmt1, Kmt2d, Cops6, Arfip2, Proz, Gramd1a, Gria4, R3hdm4, Ptpn5, Gprasp3, Zfp575, Loricrin, Anxa6, Coch, Rpl29, Terf2ip, Nfs1, Calm2, Tspan13, Stk26, Clvs2, Rab9b, Abcc5,
Mlf2, Foxg1, Grem1, Cherp, Pxdn, Pard6a, Slc9a6, Psmc2, Xpo7, Ly6h, Parg, Zbtb11, Gpm6a, Epor, Mtx2, Cdk8, Xk, Htatsf1, Cdk5r2, Dnajb4, Rasgef1a, Tmem8b, Faim2, Mien1, Trim2,
Asns, Dmac1, Adgrl1, U2af2, Hdgfl2, Arhgef17, Fndc9, Otud5, Pja1, Ppig, Timm44, Tlnrd1, Rundc3a, Tafazzin, Tmem74, Trhde, Zwint, Lemd3, Dnah14, Kcnab2, Prxl2b, Scube3, Slitrk6, Mims2, Magel2,
Zmym3, Strip2, Garnl3, Skil, Prps1, Dgkb, L1cam, Lhfpl4, Cyrib, Slc4a3, Adgrl3, Ankrd63, Scg2, Ubqln2, Slc6a15, Ndufs7, Elapor1, Lrrtm1, Ajm1, Trpc1, Lrrn2, Puf60, Fkbp4, Actr10, Cdk5,
Dcun1d1, Atp6v0c, Neto2, Dlg4, Col6a1, Sybu, Btg3, Zbtb7a, KIAA1549L, Gabarapl1, Pick1, Elmo1, Herc3, Zfr2, Iqcc, Rgs7bp, Pip5k1a, Ajap1, Tenm1, Ap2m1, Limch1, Dleu7, Shisa2, Inpp5f, Eri3,
Aff3, Dtnb, Jph1, Fbln5, Fdft1, Plppr2, Dact2, Eipr1, Bcs1l, Cftr, Bzw2, Dus2, Rundc3b, Slc25a11, Vgf, Scg5, Elavl3, Ift57, Socs5, Nptn, Irak1bp1, P4htm, Dcc, Rnf126, Thrb,
Cx3cl1, Musk, Zfp524, Grin2b, Cd99l2, Iffo1, Cdh15, Pcdh17, Nol4, Glg1, Tomm20, Lcmt1, Dhx57, Epha4, Brd3os, Grid1, Gria2, Taf3, Baiap2, Mmp17, Eif4g1, Jph4, Arf1, Fam98c, Ppp4r4,
Zfp445, Usp11, Prkcb, Amer3, Triqk, Pi4ka, Galnt13, Nat14, Selenom, Psma1, Gpr12, Lect2, Kcnd2, Slc66a2, Plaat1, Bbs4, Fam241b, Fam216a, Cnih2, Mc1r, Rogdi, Nrxn3, Mical3, Tnpo2, Micu3,
Sucla2, Wdr18, Nyap1, Znhit2, Dlk1, Pgrmc2, Fgl1, Lyrm2, Pfdn6, Hemk2, Grb10, Fibin, Atp2b1, St6galnac5, Ubr4, Chd8, Ppp1r7, Armcx2, Rpn1, Grip1, Tbpl1, Cacnb1, Ano8, Usp29, Smim10l2a,
Adgrl2, Kcnt1, Btbd10, U2af1l4, Vezt, Mbd5, Id4, Ppp1r9a, Tomm70a, Tcp1, Epha7, Sacs, Ift38, Sptbn1, Insyn1, Adgrb3, Araf, Ppp3r1, Atp9a, Ccdc30, Irf2bp1, Epha5, Vegfa, Rnf112, Ppip5k1,
Lrrc73, Ica1, Kcnq2, Lrp11, Acot8, Klhl3, Pcdh7, Reln, Brms1l, Amz2, Zfp521, Zcchc18, Cntnap3, Asphd1, Ncs1, Ppp1r11, CNTNAP5, Hsf1, Nipsnap1, Gpsm1, Carf, Ola1, Wdr17, Lratd1, Mpped1,
Drosha, Actr6, Tut1, Begain, Neurl4, Vps26b, Fsd1, Wbp2, Elk1, Mapk8ip1, Tpm1, Cfap410, Cdh8, Mark1, Kctd4, Dcaf5, Camk4, Sec14l3, Ap1ar, Actn2, Tango2, Ppp3ca, Prmt5, Dpy30, Gucy1b1,
H1f10, Chid1, Eeig2, Calm1, Ablim2, Pcdh10, C1qtnf12, Hspa4, Glra3, Adap1, Kif5c, Ccdc106, Ebag9, Sec22c, Rnf208, Il1rapl2, Arhgap36, Cct5, Slc12a5, Tspyl1, Pex6, Rab26, Sorcs1, Chsy3, Chst12,
Dusp8, Foxp2, C2cd4c, Arl6, Slc35b3, Ano3, Isyna1, Arhgap26, Mtmr7, Cysrt1, Hsp90aa1, Ehbp1l1, Sec23a, Clxn, Xxylt1, Man1a, Adam11, Chchd4, Ap3b2, Scmh1, Rmnd5a, Lpcat4, Dync1li2, Zfp770, Ggcx,
Zc2hc1a, Sh3gl2, Rnft2, Cnksr2, CKMT1B, Pmepa1, Usp5, Klc1, Snca, Marchf4, Eif5b, Slc25a14, Klhl29, Pde9a

Down-regulated or lower (1383):
Shc4, Rell1, Plekha1, Alox5ap, Aif1, Cpxm2, Lpar1, Enkur, Klrk1, Wipi1, Fstl1, Aspg, Cd19, Aif1l, Bfsp2, Fgfr2, Myrf, Golph3, Ecscr, Nav2, Phldb1, Ufm1, Rgs5, Col4a6, Scamp2,
Slc12a4, Tmem176a, Slc44a1, Hps5, Gpam, Tram1, Homer3, Mgst1, Skap2, Gpr17, Prps2, Ddr2, Sgpl1, Prkd3, Crkl, Fyb1, Adgre1, Inava, Psap, Lats2, Frmpd1, Cpz, Gimap8, Layn, Sox4,
Ptprz1, Micall2, Jam2, Parp3, Pkp3, Pak2, Mlec, Tprn, Pdgfra, Stard13, Pla2g15, Tor1aip1, Maf, Sema6a, Rhoq, Tec, Mbd2, Atp1b2, Enpp6, Hsd17b12, C1qtnf5, Chrdl1, Eps8, Bzw1, Ahnak,
Dcaf12, Ccdc88b, Cdc42bpg, Gatm, Ppara, Net1, Pea15a, Lman2, Ptpn21, Rasal3, Cdh20, Col9a3, Il21r, Lcat, Rhoa, Jchain, Itgav, Entpd5, Snapin, Crip1, Gal3st4, Mrc2, Ly86, Inppl1, Rnf144a,
Lrrc58, Selplg, Slc22a6, Sox13, Atf7, Sox10, Rab7b, Mgp, Cd63, Ctnna1, Atp13a4, Ckap2, Usf3, Il17ra, Ptges, Plekhf1, Arpc1b, Ssr1, Plxnb2, Notch2, Serinc3, Cd24a, Elovl1, Septin9, Bmp1,
Ikzf5, Mical1, Olig1, Slain1, Mobp, C1qb, Tmem43, Mfng, Inpp5d, Ctnnd1, Slc1a5, Fhod1, Mtmr10, Cdkn1c, Tnfrsf1b, Id2, Hyal1, Epx, Mr1, Rprm, Sytl2, Pmp22, Wasf2, Szrd1, Tnfrsf19,
Aldh3b1, Spry4, Cyth4, Cryab, Ndst1, Rab7, Npl, Evi2a, Lrp8, Pxn, Prkx, Trp53inp2, Zfp536, Ptgds, RNASET2, Rab34, Ctdsp1, Pou3f3, Nos2, Pttg1ip, Ptprc, Tspan2, Cfh, Acap1, Tnfaip6,
P4ha3, Wnk1, Ntng2, Nhsl1, Etv4, Pald1, Erp27, Smad5, Gjc2, Magt1, Ctsz, Capns1, Mylip, Ctbp2, Ttc12, Tbxas1, Cd33, Plekho1, Lyn, Ermn, Mindy2, Plekhg1, Epha2, P3h2, Cdc42ep1,
Ldlrad3, Igfbp7, Ninj2, Mfn1, Clic1, Rinl, Cd3e, Itprid2, Rap1b, Exoc4, Cyyr1, Vxn, Rab5c, Nek9, Aebp1, Kank2, Nfatc1, Dnm2, Rab14, Anxa3, Ddo, Anxa5, Secisbp2l, Nfia, Mylk,
Bnip2, Lrig1, Dpp4, Mylk2, Plp1, Slc46a3, Sox3, Syk, Ptp4a2, Hipk2, Tor4a, Epas1, Esrp1, Ccn5, Il12rb1, Pabir2, Csf3r, Resf1, Emilin1, Sri, Ndrg1, Kif18b, Daam2, Rflna, Golga7,
Hk2, Cd37, Rhpn2, Mafb, Igsf6, Itpripl2, Relb, Kcnj16, Cnksr3, Ddx21, Insc, Nxf3, Rest, Fuca1, Maml2, Pros1, Btg2, Zscan29, Dusp3, Cd53, Stard8, Atp6v0a2, Cavin1, Ttc28, Clic5,
Hfe, Gpnmb, Pbxip1, Tnfrsf10b, Tmem229a, Plcb2, Cdk1, Rasgrp3, Nfix, Vstm4, Tmc6, Slc22a8, Acads, Pter, Fbxo8, Pglyrp1, Csf1r, Fes, Neu4, Gmip, Slc9d1, Naprt, Glmp, KIAA2012, Matn1,
Bmpr1a, Bin2, Trib1, Asah1, Sack1g, Acy3, Mtbp, Bhlhe40, Plk1, Tmem51, Pacs2, Hexb, Gpr37, Epsti1, Stxbp3, Suclg2, Ctsa, S100a6, Laptm5, Agpat3, Eda2r, Btk, Tmed5, Slc12a2, Cd82,
Prex1, Slc6a9, Hpgds, Il6st, Nckap1, Ucp3, Kcnj10, Kat2b, Nfib, Clec5a, Scnn1a, Enpp2, Cybrd1, Fam234a, Slc40a1, Pecam1, Selenof, Wnt5a, Foxd1, Mboat2, Itgb8, Tmem98, Mrgprf, Gab1, Wipf1,
Map4k4, Marco, Krcc1, Slc31a1, Pim3, Cracr2b, Ctse, Col5a3, Ctnnal1, Vwf, Ankrd40, Sla, Necap2, Cd81, S100a4, Igf2, Fgfrl1, Cbfb, Mcam, Sall1, Notch1, Bcl10, Cd5l, Myl9, Gadd45a,
Sting1, Acsbg2, Gpr146, Col12a1, Hspg2, Rhog, FTL, Ube2c, Hdac7, Slc29a3, Tnni1, Dock1, Rnase10, Cd84, Galnt3, Npw, Erbin, F11r, Cpq, Olfml3, Tnfrsf13b, Spi1, Tep1, Tril, Slc4a2,
Kcns1, Gna15, Wwtr1, Dusp5, Klk8, Vsir, Pon3, Gjb1, Slc35f6, Adamtsl4, Itih5, Ctsh, Midn, Ptgr2, Lama4, Trim59, Anpep, Ndnf, Ccdc188, C1qa, Ak3, Tmem119, Cyp20a1, Havcr2, C3ar1,
Apcdd1, Ggta1, Dnah3, Fgd2, Slc26a1, Bmx, Efcab14, Bik, Stmp1, Was, Litaf, Pla2g4a, Casp3, Chd7, Nnmt, Sema3d, Fcgrt, Fam181b, Hacd2, Gpld1, Akap13, Tg, Cxcl14, Col20a1, Pomt2,
Cd180, Gsn, Lgmn, Kif1c, Ifngr1, Cdh19, Elf1, Ednrb, Mrtfa, Elovl7, Itgax, Sdf2l1, Tlr1, Acox2, Rab32, Wnt7b, Plekhg3, Pyroxd2, Antxr1, Fcer1g, Tmbim1, Slc38a3, Esam, Pdlim5, Zbtb7b,
Slc35b2, Zfp41, Crtap, Bcam, Hadha, Ostf1, Tnni2, Wwc1, Col11a1, Mif4gd, Atp7b, Fam110d, Axl, Arhgap42, Fzd10, Laptm4a, Tmem125, Adap2, Apobec1, Slc37a2, Gpr18, Ptbp1, Cldnd1, Tgfb2, Fam180a,
Clcc1, Fam181a, Trem2, Il2rg, Ptgr3, Nqo2, Ucp2, Tln1, Ptpn18, Usp53, Tst, Chst2, Slco2a1, Plau, Swap70, Tmc7, Agpat5, Tex13b, Pilra, Tom1l2, Snx22, Lrrc75a, Cdkn2c, Tspan14, Cebpg,
Cyp4v3, Ralb, Pex5l, Dstn, Rora, Myh15, Pdlim1, Slc41a1, Nab1, Entrep1, Sgcb, Agtrap, Lhfpl2, Prss23, Ilk, Mlc1, Cela1, Slc8b1, Ei24, Ropn1, Mgmt, Ostm1, Gas6, Pls1, Gbgt1,
Lamp1, Pdpn, Rbpj, Sugct, KIAA0930, Bmp2k, Galnt6, Rps6ka1, Mob1b, Marchf8, Pla2g4f, Ca2, Shbg, Ggh, Peli2, Dpyd, Pgap6, Sspn, Irx1, Chmp1b, Slc14a1, Slc34a2, Pidd1, Galnt10, Ccdc122,
Bgn, Vgll4, Scarb2, Ppp1r14c, Spic, Gng12, Spon1, Adamts7, Phactr4, Adipor2, Adam9, Slc35f5, Tnfrsf8, Cd164, Cyba, Nbl1, Epb41l2, Mcc, Zfp219, Ackr3, Gmnn, Dnajb13, Endod1, Sucnr1, Parvg,
Wdfy4, Fbxo40, Pou2f2, Arhgap31, Tsc22d4, Dmpk, Nde1, Repin1, Ptk7, Psph, Nrp2, Micall1, Coq10b, Aph1a, Lst1, P2ry14, Arsg, S100a1, Myo6, Kcnk6, Metap2, Arhgap29, Lpo, Cotl1, Zeb2,
Ppib, Septin10, Mcur1, Rbpms2, Itgb1, Ptp4a1, Cpne3, Rrp8, Tspan12, Nuggc, Igfbp2, Triml1, Tnfrsf1a, Apoe, St14, Pltp, Eef2k, Itpkb, Dpy19l1, Hrc, Kif13a, Adgre5, Fnbp1, Flnb, Nlrp3,
Fgl2, Nebl, Foxn3, Tut7, Ttyh2, Ephb4, Ascl1, Fermt2, Enpp4, Flt1, Gpr137b, Tent5a, Cdc42se1, Rapgef3, Cyb5r3, Abcc9, Sh3bp4, Irak4, Cln8, Izumo1r, Samd3, Neo1, Sema4d, HLA-DOB, Il16,
Plce1, Id1, Rela, Sorbs3, Ddit3, Frmd8, Cebpb, Fgd3, Foxj1, Dapk2, P3h4, Them5, Zkscan17, Scpep1, Bub1, Galnt1, Exoc3l4, Abi3, Plxnb3, Rassf2, Npc2, Ltbr, Eng, Frmd4a, Cxcr6,
Il33, Cryz, Olfml1, Cmtm6, Pamr1, Ncf2, Calu, Tgif1, Vamp3, Shisal2a, FCGR1A, Tent5c, Sardh, Msn, Scg3, Gpr15lg, Id3, Rab3il1, Slc12a9, Tmem252, Rom1, Rras2, Adamtsl1, Snx20, Nfasc,
Gpr84, Itga1, Sowahc, Fmnl2, Traf6, Ppp1r18, Stom, Tmed10, Ampd3, Col5a1, Tmem86a, Slc9a9, Tlr3, Dmd, Itm2b, Heg1, Rcsd1, Arl5a, Ptpn14, Fam240a, Psat1, Sipa1, Fth1, Arsb, Msrb3,
Slc43a3, Fxyd1, Otud7b, Atg7, Ankrd65, Kank1, Bcl2l11, Gjb5, Pou3f2, Acadvl, Reep3, Mbp, Pllp, Slc66a3, Gas1, Chadl, Fen1, Ncf1, Cdkn1a, P2rx7, Cnp, Pip4k2a, Cmtm7, Irag2, Tmem63a,
Fam53b, Susd6, Tifab, Extl3, Mpzl1, Afap1l1, Tcirg1, Tmem123, Twsg1, S1pr5, Aqp2, Cadm4, Tm7sf3, Samd4b, Phldb3, Man2b1, Hacd4, Dhrs1, Rhbdf1, Gusb, Trp53inp1, Cldn11, Steap3, Tmem221, Pacsin3,
Jpt2, Arhgef10, Itpk1, Lrrk1, Vwa1, Cx3cr1, Traf4, Hc, Plekho2, Tubb4a, Pstpip1, Fign, Tagap, Ano6, Slc2a9, Igfbpl1, Nxpe2, Creb3l1, Snx33, Sh3bp2, Cd151, Frmd4b, Podxl, Rab21, Smoc1,
Adgrl4, Abcc3, Arhgap25, Smox, Vpreb3, Rab29, Eci2, Hacl2, Zfyve21, Cd79a, Arhgap45, Plekhb1, Hcls1, Gsx1, Eif4g2, Sox5, Snx5, Mfap3l, Plekhh1, Tfpi, Ldlrap1, Cav1, Klhl25, Ust, Plod2,
Icam1, Irf2bp2, Gucy2f, Emid1, Osmr, Lrp10, Cysltr1, Lcp2, Rdx, Nfatc3, Sulf2, Il1r1, Vcan, Rag2, Ifi30, Tmem47, Tmcc3, Jak3, Marcksl1, Vezf1, Hck, P2ry13, Ccl1, Pcyt1a, Lgals3bp,
Mylk3, Plin2, Kcne2, Evc2, Arhgap30, Rtkn2, Grn, Paqr6, Cd68, S100b, Tspan15, Elk3, Il10ra, Cyp27a1, Hsdl2, Ccng1, Piezo1, Ptpn6, Ptgs1, Pmaip1, Sike1, Rbbp8, Nfe2l2, Niban1, Slc4a4,
Cd34, Tfeb, Mapre1, Kif13b, Myo1f, Dap, Ptger4, Myct1, H1f2, Entpd1, Wls, Fcho2, Tssk3, Shkbp1, Rhbdd1, Picalm, Grtp1, Cpt1a, Enpp3, Cdc20, Jam3, Klk9, Golm1, Tjp1, Arhgef1,
Cdk2ap1, Tsga10ip, Mob1a, Ss18, Ikzf1, Anxa4, Nlrp1a, Olig2, Tmem278, Caskin2, Opalin, Tgfbr1, Mitf, Cln6, Prox1, Ppp1r14a, Slc7a2, Mindy1, Pik3ap1, Prdx5, Tlr7, Wnt6, Pgpep1, Fa2h, Afap1l2,
Fgfr3, Gm2a, Serp1, Abtb2, Slc38a2, Dnajc3, Plagl1, Ro60, Plg, Prkcq, Aen, C5ar1, Col15a1, Erg, Gnai3, Endou, Aff1, Nectin4, Chaf1b, Cdh5, Kcne5, Prr18, Clic4, Slc25a18, Hapln2,
Sirt2, Zfp36l1, Fam187a, Zhx2, Ly9, Gng11, Adgrg5, Mog, Pdgfa, Krt78, Nacc2, Dbx2, Accs, Angptl7, Tle3, Efemp2, Pde8a, Dazap2, Oat, Clu, C1qc, Cald1, Hadh, Il12b, Dock2,
Amotl2, Cln5, Rab31, Batf, Ppard, Rsu1, Sec63, Matn4, Desi1, Tram2, Ctsl, Rb1, Ccdc190, Gna13, Slc6a4, Zcchc24, Snap23, Aldh4a1, Elf2, Slco5a1, Gjc3, Vash1, Tmf1, Dock8, Nckap1l,
Eea1, Cers2, Dok1, Itpripl1, Lims1, Cenpm, Metrn, Irx5, Mapkapk2, Aunip, Efemp1, Nkx6-2, Plvap, Elf4, Slc31a2, Spry1, Vtn, Gpr37l1, Gtpbp10, Acsm4, Plscr2, Gpc4, Tjp2, Phlda3, Galnt15,
Slc11a1, Fmnl3, Il10rb, Creb3l2, Tspan4, Nid1, Col16a1, Arhgef26, Cep192, Eaf1, Ankrd28, Ctso, Aldh1l1, Snx18, Myo1c, Myo1e, Hapstr1, Ntm, Cobll1, Apobr, Klf3, Sipa1l2, Apod, Ddhd1, Stat6, Il1rap,
Gba1, Sp1, Hdac1, Susd3, Sec14l5, Plpp2, Nectin3, Brip1, Casp6, St6gal1, Fbxo7, Tradd, Mxra7, Bmp7, Plxdc2, Fads2, Ctsb, Atp1b3, Gatad2a, Plac8l1, Slc5a3, Inhbb, Septin2, Nid2, Haao,
Cd109, Adamtsl3, Csf1, Cxxc5, Tnni3, Tmbim6, Mapkapk3, Gdf15, Esyt1, Syngr2, Map3k20, Kctd11, Tyrobp, Itgb5, Derl1, Rlbp1, Rbm38, Chst3, Itgam, Dcxr, Pou2af1, Sft2d2, ZNF35, Actc1, Golim4,
Tnrc18, Myh11, Qdpr, Nfkb2, Lfng, Pgghg, Adam17, Rhou, Slc39a4, Lcp1, Unc5b, Klf6, Lag3, Hmgcl, Alkbh5, Cavin2, Hr, Adora1, Creb5, Lpcat2, Fez2, Tcf3, Npepl1, Aspa, Il4ra,
Unc93b1, Xylt1, Nek7, Slc67a1, Arap1, Ccnd3, Pgm1, Mob3b, Lamp2, Lims2, Cyfip1, Sdsl, Abca1, Shc1, Edem2, Cd22, Pgc, Ube2h, Peds1, Nfe2l3, Ccnd1, Lgi4, Mcl1, Serpine2, Pdlim2,
Cox6b2, Klhl5, Tmem176b, Timp3, Espn, Myo9b, B4galt1, Ptafr, Rab19, Nfkbie, Dtx4, Stab1, Slc35a3, Ptar1, Sln, Ca8, Ppp1r3c, Klhdc8b, Tns3, Ppfibp1, Vamp8, Il12a, Ccdc141, Edem1, Hpgd,
Pm20d1, Retreg3, Il5, Slc1a3, Renbp, Mfsd1, Xdh, Ephx1, Ctsd, Ptch1, P4hb, Eva1b, Prr5l, Cldn5, Ercc6l, Gtse1, Rbm7, Wnt9b, Creg1, Erbb3, Gnai2, Oplah, Rnf141, Zfp36, Sema7a, Susd5,
Gna12, Abhd4, Cd101, Plcd4, Trh, Pnrc2, Btbd7, Glis2, Parvb, Tgfbr2, Lacc1, Heca, Ptgir, Hmgb2, Tead4, Ptma, Zfp703, Hepacam, Ano10, Lpxn, Rassf4, P2rx4, Shisa8, Rassf8, Gltp,
Man2b2, Eya4, Spsb1, Mapk13, Itgal, Rnf13, Cln3, Slc44a2, Lsp1, Hey2, Hlx, Rai14, Abhd5, Plin3, Crybb1, Evi2b, Itpr2, Qki, Stk38, Aldh1l2, Csrp1, Sec61a1, Smc2, Cilk1, Aopep,
Arhgef40, Vipr2, Slco2b1, Otop2, Arfip1, Rrbp1, Cux2, Tlcd1, Scin, Anln, Cd38, Tnpo1, Naglu, Aqp4, Rnase4, Tmprss3, Ankrd44, Fzd9, Sypl1, Vav1, Ppp1r3b, Serinc5, Pcdh15, Adamts4, Cd52,
Tmpo, Adamts1, Rbp1, IFI27L2, Itgb2, Cmtm3, Septin4, Elovl5, Vim, Plek, Castor1, Apbb1ip, Cav2, Lgals8, Pierce1, Lrrn1, Ugdh, Mtss2, Nkx3-1, Cd300a, Wscd1, Zfp36l2, Shroom3, Tinf2, Npc1,
Muc2, Pon2, Slpi, Ctss, Gramd2b, Dennd1c, Tcf12, Runx1, Cd9, Cd48, Sctr, P2ry12, Stx7, Crb2, Atp11a, Pebp4, Tnfsf14, Ddr1, Add3, Rap1a, Gfap, Msr1, Plcg2, Twf1, Cspg4,
Adgrg1, Dab2, Mag, Pxdc1, Sall3, Ugt8a, Pld4, Sh3d19, Lamc1, Folr2, Itga6, Bcas1, Sdc3, Dao, Slc2a1, Krt73, Islr, Natd1, Mlxipl, Lat2, Smim1, Lbh, Rasa3, Prkd2, Ankfy1,
Itga9, Idh2, Acsbg1, Notch3, Cdk5rap2, Rpl7
